# CRCGN014_HEPG2_24H:B19

Organism: Homo sapiens
Source: Harmonizome dataset Carcinogenome Chemical Perturbation Carcinogenicity Signatures
Set type: small molecule perturbation
Association: gene-small molecule perturbation associations by differential expression of gene following small molecule perturbation
Measurement: gene expression by L1000 assay

choline chloride 40.2 um perturbation at 24 h in HEPG2 (Carcinogenome)

Increased expression (22):
ABCC5, MAP7, NOTCH1, UBQLN2, PNKP, ADGRE5, SNAP25, CXCR4, TIAM1, SQOR, HLA-DRA, PIH1D1, SFTPB, KCNK1, NFATC4, AGL, SATB1, DHDDS, MRPS30, GPER1, SETD6, LOC122526780

Decreased expression (20):
- CDC20 (cell division cycle 20)
- CNDP2 (carnosine dipeptidase 2)
- PPP2R3C (protein phosphatase 2 regulatory subunit B''gamma)
- HSD17B11 (hydroxysteroid 17-beta dehydrogenase 11)
- DSG2 (desmoglein 2)
- TUBB6 (tubulin beta 6 class V)
- NT5DC2 (5'-nucleotidase domain containing 2)
- LDHD (lactate dehydrogenase D)
- CHMP4B (charged multivesicular body protein 4B)
- PKIG (cAMP-dependent protein kinase inhibitor gamma)
- TARBP1 (tRNA guanosine 2 -O-methyltransferase TARBP1)
- SLC7A5 (solute carrier family 7 member 5)
- TLR4 (toll like receptor 4)
- DUSP11 (dual specificity phosphatase 11)
- DNAJB6 (DnaJ heat shock protein family (Hsp40) member B6)
- ANXA8L1 (annexin A8 like 1)
- ZW10 (zw10 kinetochore protein)
- MTA1 (metastasis associated 1)
- USB1 (U6 snRNA biogenesis phosphodiesterase 1)
- SNIP1 (Smad nuclear interacting protein 1)
